# SOCS2-AS1-ASO_G0246985_AD_01-DEGs

Organism: Homo sapiens
Source: Enrichr library FANTOM6 lncRNA KD DEGs
Set type: genes differentially expressed after knockdown, knockout, mutation or overexpression of the named gene
Resource: https://fantom.gsc.riken.jp/6/

Up-regulated or higher (14):
- ASF1B (anti-silencing function 1B histone chaperone)
- EPSTI1 (epithelial stromal interaction 1)
- ISG15 (ISG15 ubiquitin like modifier)
- MX1 (MX dynamin like GTPase 1)
- MX2 (MX dynamin like GTPase 2)
- NEU1 (neuraminidase 1)
- OAS2 (2'-5'-oligoadenylate synthetase 2)
- OAS3 (2'-5'-oligoadenylate synthetase 3)
- PARP10 (poly(ADP-ribose) polymerase family member 10)
- RAB3IL1 (RAB3A interacting protein like 1)
- SAMHD1 (SAM and HD domain containing deoxynucleoside triphosphate triphosphohydrolase 1)
- SECTM1 (secreted and transmembrane 1)
- TRIM69 (tripartite motif containing 69)
- XAF1 (XIAP associated factor 1)

Down-regulated or lower (12):
NEDD9 CCL2 SOCS2-AS1 HMMR NDUFA3 SKIC3 GSTM3 MFAP3 CCDC174 BORCS7 POLR2K PSG4
